Set: Hnf4Α Localization Correlates Failure GSE134422 2
Species: Homo sapiens
Database: Enrichr library RNAseq Automatic GEO Signatures Human
Study: GSE134422
Set type: genes differentially expressed between conditions of a GEO RNA-seq study

Up-regulated or higher (250):
ABCC1, AC012066.1, ACER2, ACKR3, ADAMTS2, ADAMTS9, ADCY3, ADGRB3, AEBP1, AFAP1L1, AKAP12, AKT3, ANKRD1, ANO2, APOLD1, ARFGEF3, ARHGAP23, ARHGAP31, ARHGEF15, ARHGEF17, ARHGEF2, ASAP1, ATP1B3, ATRNL1, B3GNT3,
BACE2, BGN, BTG2, BTNL9, C11orf96, C1QTNF5, C7, CACNA1C, CAVIN1, CCBE1, CD200, CD93, CDC42EP5, CDR2L, CHI3L1, CNTNAP3, CNTNAP3B, COL15A1, COL1A1, COL4A1, COL4A2, COL6A2, CRACD, CRIM1, CRISPLD2,
CRYAB, DAGLA, DCLK2, DENND3, DGKH, DLK1, DLL1, DLL4, DNAAF9, DNAJA4, DTNA, DUSP5, EGLN3, EHD2, EMCN, ENG, EPB41L2, ESAM, ETS1, FABP4, FAM163B, FAM43A, FCGR2C, FGD5, FGFR1,
FHOD3, FLNA, FLT1, FLT4, FMNL3, FOXF1, FSCN1, GABBR1, GABRE, GALNT15, GDF15, GFPT2, GIMAP1-GIMAP5, GJA1, GJA5, GOLM1, GPC3, GPIHBP1, GPRC5B, GPSM1, GRK5, GVINP1, GYPC, HBA2, HDAC7,
HES4, HEYL, HIC1, HID1, HK1, HK2, HOXB2, HOXB3, HOXB4, HSPG2, HTRA3, ID3, IFI16, IGF1R, IGFBP3, IGFBP5, IGHD, IGHV3-48, IGHV4-31, IL6, INPP5D, INTS6L, IRAG1, ITPKB, ITPR3,
JCAD, KRT17, LAMB1, LHX6, LIMK2, LRCH2, LRRC1, LRRC32, LRRC4B, LTBP4, MAP1B, MARCKSL1, MCAM, MECOM, MEF2C, METRNL, MSC, MTCL2, MUC6, MYH4, MYL9, MYO7B, MYOF, MYOM1, NCR3LG1,
NEDD9, NES, NFATC4, NKD2, NOS3, NOSTRIN, NOTCH3, NOTCH4, NPDC1, NRARP, OSMR, P3H2, PABPC4L, PACS1, PCDH17, PCDHB3, PDE10A, PDE2A, PDLIM4, PEAR1, PECAM1, PHLDB1, PLEKHO1, PLVAP, PLXND1,
POU4F1, PPP1R16B, PRAG1, PREX2, PRSS22, PTGIS, PTH1R, PTPRE, PXDN, RAB3IL1, RAI2, RAPGEF3, RASD1, RASIP1, RBM17P3, RBMS3, RBP7, RIPOR3, RNF122, ROBO4, RP11-1070B7.1, RP11-1070B7.2, RP11-162O14.1, RP11-162O14.2, RP11-295K3.1,
RPS14P4, SCN4A, SEC14L1, SELE, SEMA3G, SEMA7A, SERPINH1, SFMBT2, SLC22A15, SLC2A3, SLC38A1, SLC41A1, SLC6A6, SLC6A8, SLC7A1, SLCO2A1, SLFN11, SMIM10, SMTN, SNAI1, SOX17, SPRY1, STC1, STC2, STING1,
SYDE1, SYTL2, TAL1, TAMALIN, TANC1, TBX2, TC2N, TCEA1P3, TCF4, THBS2, TIMP1, TINAGL1, TMEM51, TP53I11, TPM2, TPM4, TRPC4, TRPV6, TSPAN18, VEGFC, VIM, VWF, YBX3, ZNF117, ZNF532

Down-regulated or lower (250):
TRHDE LIPC PSAT1 SMOC1 PCBD1 CCND2P1 ID2 RCL1 FAXDC2 ACSS2 ELFN1 GASK1A DHFR HAO2 GLDC SLC5A3 ADGRG6 RAPH1 CYP2E1 CPPED1 KDM8 GHR ENO3 SAA4 RTTN
SORD2P ST3GAL6 CXCL2 ATP11C EBP EIF1AXP1 EEF1A1P24 ACSM5 AGL AADAT NAPRT MRPL34 DCXR GAPDHP74 ENPP3 SALL1 ADRB2 SLC6A1 AKR1D1 BBOX1 PRODH2 PIK3R1 ADCY1 FOXO1 ACADS
MME ATP6V0E2 THRB HPGD HSD17B14 GYS2 SEC14L2 CYP2C19 TTPA CYP4F2 NBPF13P CBLN3 PRRG4 BCHE A1CF DHRS4 SLC9B2 APBA1 GATM ADH6 SSTR1 FAM151A CES5A CYP1A2 CTNNA3
RANBP3L MT1G COQ10A CHRNA4 HJV EI24 USH2A SIGIRR MOCS2 GCK SMO SLC39A5 CMBL SLC25A10 PKLR RP11-397G17.1 F13B RP11-50E11.2 PID1 MT2A UROC1 AADACP1 DGAT2 MGMT EXPH5
SLC16A10 QDPR ACOX2 RAB26 GSTA1 FOLH1B SLC25A1 TMEM170B GMNC GPT GLYAT LYNX1 FXYD1 QPRT NCAM2 KCNJ3 GGACT MBNL3 TMPRSS6 MAT1A CES1 C3orf85 SLC25A52 FAHD2A MT1E
CROT OVGP1 CLCN5 PEMT SLC47A1 PBLD PXMP2 ALDH5A1 PCK2 ASPDH FASN GLUD1 SLC22A10 GOLGA6A SLC16A2 TRPC5 CHID1 F8A1 MFAP3L LSS DPYS ETNK2 GPAM SLCO1B3 SLC17A2
ZNF680 KCNMA1 STARD4 KLF13 FTOP1 THRSP LRRC37A7P GPER1 MOGAT2 PIPOX ACADSB SLC45A3 SORD DCAF11 TTPAL SELENBP1 CNKSR2 HEY2 SLC2A4RG CDHR5 PPM1K PPIF SLC22A1 NR1I2 ECI1
SC5D TCEA3 SHMT1 GRIN2B CH507-9B2.2 IL17RC SLC31A1 DHRS4L2 RNF144B NEU4 ZGPAT ALDH2 ZG16 SRD5A2 GFRA1 ABCC9 MT1M SHLD2P1 GSTA2 SLCO4C1 PHGDH ADH4 IYD TRPM8 RP11-35N6.6
DDC NIT2 PCOLCE2 SCG5 MTARC1 HSD17B6 ABHD15 LIME1 GCSH ANO1 SLC23A1 AADACL2 ERRFI1 DCDC1 KCNN2 SYPL2 LCAT ECHDC3 N4BP2L1 CACNA1H ASB13 GBP7 GPD1 ISM1 MIR1915HG
ELOVL6 SULT1E1 FOXA2 PGM2 TKFC LHPP OR10J6P IGFALS MT1F OAT FREM2 MT1H HCN3 FADS1 CYP51A1 MT1X AR HORMAD2 PPP1R1A ALDH1L1 GNE AGMAT FAHD1 RP11-162P23.2 TTR
